Set: hexetidine-5420
Species: Homo sapiens
Database: Harmonizome dataset CMAP Signatures of Differentially Expressed Genes for Small Molecules
Set type: small molecule perturbation
Association: gene-small molecule associations by differential expression of gene following small molecule perturbation
Measurement: gene expression by microarray

Increased expression (100):
- ADAM23 (ADAM metallopeptidase domain 23)
- ADGRE3 (adhesion G protein-coupled receptor E3)
- AFAP1 (actin filament associated protein 1)
- AKT2 (AKT serine/threonine kinase 2)
- ALS2CL (ALS2 C-terminal like)
- AMPD3 (adenosine monophosphate deaminase 3)
- APBA2 (amyloid beta precursor protein binding family A member 2)
- AQP3 (aquaporin 3 (Gill blood group))
- ART1 (ADP-ribosyltransferase 1)
- ATF3 (activating transcription factor 3)
- BAIAP3 (BAI1 associated protein 3)
- BCL2L10 (BCL2 like 10)
- BMP15 (bone morphogenetic protein 15)
- BMP5 (bone morphogenetic protein 5)
- CCNG2 (cyclin G2)
- CD47 (CD47 molecule)
- CEMIP (cell migration inducing hyaluronidase 1)
- CGA (glycoprotein hormones, alpha polypeptide)
- CPS1 (carbamoyl-phosphate synthase 1)
- CR1 (complement C3b/C4b receptor 1 (Knops blood group))
- DAPK2 (death associated protein kinase 2)
- DDIT3 (DNA damage inducible transcript 3)
- DDIT4 (DNA damage inducible transcript 4)
- DNAJB9 (DnaJ heat shock protein family (Hsp40) member B9)
- DUSP4 (dual specificity phosphatase 4)
- EGR1 (early growth response 1)
- EGR4 (early growth response 4)
- ETV5 (ETS variant transcription factor 5)
- FAM186A (family with sequence similarity 186 member A)
- FBXL7 (F-box and leucine rich repeat protein 7)
- FBXO2 (F-box protein 2)
- FOS (Fos proto-oncogene, AP-1 transcription factor subunit)
- FOSB (FosB proto-oncogene, AP-1 transcription factor subunit)
- FXYD2 (FXYD domain containing ion transport regulator 2)
- GEM (GTP binding protein overexpressed in skeletal muscle)
- H3C11 (H3 clustered histone 11)
- H3C2 (H3 clustered histone 2)
- HLA-J (major histocompatibility complex, class I, J (pseudogene))
- HMOX1 (heme oxygenase 1)
- HOXA10 (homeobox A10)
- HOXB2 (homeobox B2)
- HSPA6 (heat shock protein family A (Hsp70) member 6)
- HSPB6 (heat shock protein family B (small) member 6)
- INHBE (inhibin subunit beta E)
- ITGB3 (integrin subunit beta 3)
- JUN (Jun proto-oncogene, AP-1 transcription factor subunit)
- KCNJ1 (potassium inwardly rectifying channel subfamily J member 1)
- KLF13 (KLF transcription factor 13)
- KLF2 (KLF transcription factor 2)
- KLF6 (KLF transcription factor 6)
- KLF9 (KLF transcription factor 9)
- LDHB (lactate dehydrogenase B)
- LMOD1 (leiomodin 1)
- MAFF (MAF bZIP transcription factor F)
- MAS1 (MAS1 proto-oncogene, G protein-coupled receptor)
- MBD3 (methyl-CpG binding domain protein 3)
- MCAM (melanoma cell adhesion molecule)
- MDM2 (MDM2 proto-oncogene)
- MGAT5 (alpha-1,6-mannosylglycoprotein 6-beta-N-acetylglucosaminyltransferase)
- MORC1 (MORC family CW-type zinc finger 1)
- MST1 (macrophage stimulating 1)
- MT1E (metallothionein 1E)
- MT1F (metallothionein 1F)
- MT1G (metallothionein 1G)
- MT1H (metallothionein 1H)
- MT1HL1 (metallothionein 1H like 1)
- MT1X (metallothionein 1X)
- MT2A (metallothionein 2A)
- MTSS2 (MTSS I-BAR domain containing 2)
- MYEF2 (myelin expression factor 2)
- MYO9B (myosin IXB)
- NAALAD2 (N-acetylated alpha-linked acidic dipeptidase 2)
- NCOR2 (nuclear receptor corepressor 2)
- NF1 (neurofibromin 1)
- NUPR1 (nuclear protein 1, transcriptional regulator)
- ORAI2 (ORAI calcium release-activated calcium modulator 2)
- PARVB (parvin beta)
- PHLDA1 (pleckstrin homology like domain family A member 1)
- PLCB3 (phospholipase C beta 3)
- PRSS53 (serine protease 53)
- RBFOX1 (RNA binding fox-1 homolog 1)
- RGS4 (regulator of G protein signaling 4)
- RIPOR2 (RHO family interacting cell polarization regulator 2)
- RND1 (Rho family GTPase 1)
- RPL10 (ribosomal protein L10)
- S100P (S100 calcium binding protein P)
- SAT1 (spermidine/spermine N1-acetyltransferase 1)
- SLC30A1 (solute carrier family 30 member 1)
- SLC7A11 (solute carrier family 7 member 11)
- SPRY1 (sprouty RTK signaling antagonist 1)
- SRCAP (Snf2 related CREBBP activator protein)
- TBC1D2B (TBC1 domain family member 2B)
- TBX6 (T-box transcription factor 6)
- TNFAIP3 (TNF alpha induced protein 3)
- UNC93A (unc-93 homolog A)
- VIM (vimentin)
- YY2 (YY2 transcription factor)
- ZCCHC14 (zinc finger CCHC-type containing 14)
- ZNF236 (zinc finger protein 236)
- ZSCAN2 (zinc finger and SCAN domain containing 2)

Decreased expression (99):
- MDM4 (MDM4 regulator of p53)
- DHX35 (DEAH-box helicase 35)
- ELOVL2 (ELOVL fatty acid elongase 2)
- VGF (VGF nerve growth factor inducible)
- RNASEL (ribonuclease L)
- CRY2 (cryptochrome circadian regulator 2)
- DGAT1 (diacylglycerol O-acyltransferase 1)
- ARID3B (AT-rich interaction domain 3B)
- MGC12488
- IGFLR1 (IGF like family receptor 1)
- SLC20A2 (solute carrier family 20 member 2)
- NOL6 (nucleolar protein 6)
- ATAD5 (ATPase family AAA domain containing 5)
- CD79B (CD79b molecule)
- ZNF276 (zinc finger protein 276)
- GPRASP1 (G protein-coupled receptor associated sorting protein 1)
- SUZ12P1 (SUZ12 pseudogene 1)
- NKAIN1 (sodium/potassium transporting ATPase interacting 1)
- HOXC5 (homeobox C5)
- INPP5J (inositol polyphosphate-5-phosphatase J)
- SPINK5 (serine peptidase inhibitor Kazal type 5)
- APLP1 (amyloid beta precursor like protein 1)
- R3HCC1L (R3H domain and coiled-coil containing 1 like)
- IRF6 (interferon regulatory factor 6)
- ACSF2 (acyl-CoA synthetase family member 2)
- BST2 (bone marrow stromal cell antigen 2)
- SEMA4A (semaphorin 4A)
- RPAP1 (RNA polymerase II associated protein 1)
- LZTR1 (leucine zipper like post translational regulator 1)
- TAF5L (TATA-box binding protein associated factor 5 like)
- CTSF (cathepsin F)
- TMEM242 (transmembrane protein 242)
- HLA-DMA (major histocompatibility complex, class II, DM alpha)
- BGLAP (bone gamma-carboxyglutamate protein)
- TUT1 (terminal uridylyl transferase 1, U6 snRNA-specific)
- NFE2L3 (NFE2 like bZIP transcription factor 3)
- OLFML2A (olfactomedin like 2A)
- YIF1B (Yip1 interacting factor homolog B, membrane trafficking protein)
- MSMB (microseminoprotein beta)
- CES3 (carboxylesterase 3)
- LYPD1 (LY6/PLAUR domain containing 1)
- HS3ST3A1 (heparan sulfate-glucosamine 3-sulfotransferase 3A1)
- CBY1 (chibby 1, beta catenin antagonist)
- NPFFR1 (neuropeptide FF receptor 1)
- DNAL4 (dynein axonemal light chain 4)
- GPR19 (G protein-coupled receptor 19)
- ZBTB48 (zinc finger and BTB domain containing 48)
- DNAJC28 (DnaJ heat shock protein family (Hsp40) member C28)
- RANGRF (RAN guanine nucleotide release factor)
- DNAJC17 (DnaJ heat shock protein family (Hsp40) member C17)
- IFI27 (interferon alpha inducible protein 27)
- APBB3 (amyloid beta precursor protein binding family B member 3)
- SLC4A8 (solute carrier family 4 member 8)
- SUOX (sulfite oxidase)
- CRABP1 (cellular retinoic acid binding protein 1)
- CA11 (carbonic anhydrase 11 (inactive))
- ZNF74 (zinc finger protein 74)
- AKR1B10 (aldo-keto reductase family 1 member B10)
- NIPAL2 (NIPA like domain containing 2)
- ARHGDIG (Rho GDP dissociation inhibitor gamma)
- QSER1 (glutamine and serine rich 1)
- TRMT2A (tRNA methyltransferase 2A)
- MAP3K20 (mitogen-activated protein kinase kinase kinase 20)
- MNS1 (meiosis specific nuclear structural 1)
- CEP170B (centrosomal protein 170B)
- FKBP10 (FKBP prolyl isomerase 10)
- CCDC85C (coiled-coil domain containing 85C)
- RHBDF2 (rhomboid 5 homolog 2)
- IRAK4 (interleukin 1 receptor associated kinase 4)
- DECR2 (2,4-dienoyl-CoA reductase 2)
- KIF13A (kinesin family member 13A)
- CNGB3 (cyclic nucleotide gated channel subunit beta 3)
- SLC16A6 (solute carrier family 16 member 6)
- TBX19 (T-box transcription factor 19)
- TAB1 (TGF-beta activated kinase 1 (MAP3K7) binding protein 1)
- ARHGEF16 (Rho guanine nucleotide exchange factor 16)
- SLC68A1 (solute carrier family 68 member 1)
- LMNB1 (lamin B1)
- LHX6 (LIM homeobox 6)
- DOCK1 (dedicator of cytokinesis 1)
- CCNO (cyclin O)
- KRT15 (keratin 15)
- GSTA4 (glutathione S-transferase alpha 4)
- CTDP1 (CTD phosphatase 1)
- TCHH (trichohyalin)
- INPP5E (inositol polyphosphate-5-phosphatase E)
- NME5 (NME/NM23 family member 5)
- B4GALT2 (beta-1,4-galactosyltransferase 2)
- DNMT3A (DNA methyltransferase 3 alpha)
- S100A9 (S100 calcium binding protein A9)
- B9D2 (B9 domain containing 2)
- PCDHGB5 (protocadherin gamma subfamily B, 5)
- DSCAM (DS cell adhesion molecule)
- SUN2 (Sad1 and UNC84 domain containing 2)
- ASTE1 (asteroid structure-specific endonuclease 1)
- SERPINA5 (serpin family A member 5)
- LIN7A (lin-7 cell polarity scaffold A)
- SLC6A14 (solute carrier family 6 member 14)
- SPACA9 (sperm acrosome associated 9)
